Set: PU-H71
Species: Homo sapiens
Database: Harmonizome dataset LINCS L1000 CMAP Chemical Perturbation Consensus Signatures
Set type: small molecule perturbation
Association: gene-small molecule associations by differential expression of gene following small molecule perturbation
Measurement: gene expression by L1000 assay

Increased expression (4):
HSPD1, HSPA8, HSPA1A, FXR1

Decreased expression (1):
- TIPARP (TCDD inducible poly(ADP-ribose) polymerase)
